# BRD-K01225247

Organism: Homo sapiens
Source: Harmonizome dataset LINCS L1000 CMAP Chemical Perturbation Consensus Signatures
Set type: small molecule perturbation
Association: gene-small molecule associations by differential expression of gene following small molecule perturbation
Measurement: gene expression by L1000 assay

Increased expression (232):
SEC14L5, MSH2, IFIT1, RSAD2, NUP133, CNP, TMEM35A, GPR4, LRPPRC, IFIT3, CSE1L, PNOC, HSPA12A, PART1, PLN, ANKRD27, FGF13, OAS1, MEIS1, CDH6, FYCO1, MYOF, GATA2, NXPE3, HARS1,
MGAT5, IFIH1, CYP2J2, GUCY1A2, DMD, SERPINA1, RIGI, VAV3, GPR45, PSPC1, ACOX1, OAS2, HPS6, BLMH, MIPEP, BECN1, TLR3, SLC17A1, ZC3H4, IFITM1, XRCC5, COL5A2, PTPRN2, MAP2K4, TAP2,
ASPA, UBE2D2, AP3B2, TARDBP, FXYD3, TAP1, NEB, OAS3, BBOX1, ZNF174, EML1, KCNMB4, HERC6, KIAA1549L, SMARCAL1, TAS2R4, CASP1, SLF2, PLPPR4, NME5, CDH3, ADGRE3, CSNK2A2, PKD2L2, SMPX,
IFI27, VPS35, MEIS2, MX2, ZFC3H1, ANAPC1, PSME3IP1, IL20RA, ARMH3, CTNNBL1, KCND1, AMACR, ASMTL, RARS1, KLK7, MTM1, GPER1, AIFM1, CCNG1, RUNDC3B, BRCA1, DDO, OR1F1, DDX60, PGAP2,
TRIM5, FXYD1, PRF1, PACC1, USP9Y, TMEM143, IFIT2, SV2C, C3, GRSF1, CASQ2, ENPEP, PTGS1, GZMH, MX1, SETD3, ATIC, VWA5A, ANKRD36BP2, DHX57, FZD4, ADNP, RRP1B, KCNAB1, PSMB9,
FXN, TUBB1, RTP4, SP140, PSG2, LDB3, SNX27, KRT6A, CTNND1, NDUFS3, URI1, INCENP, MAML3, KNL1, ARFGEF1, NOL11, ABCB9, TGS1, PLXNC1, MBD1, TRHR, TEX11, UGT2A3, ZBED2, QPCTL,
GZMB, ITGB1BP2, TMEM140, AVEN, CDK2, ECPAS, KMO, ILF2, FHOD3, EPM2A, SP110, NR2F2, SAP18, PSIP1, RASL12, SQOR, PDLIM1, NSF, URB2, TRIM21, SMG8, SOCS2, BNC2, FAT4, PALB2,
CILP, C1QTNF3, CXCL10, TOR1A, GNLY, ESR1, P2RY6, FNBP1, STXBP2, SLC48A1, SPON1, LIMK2, MYOT, LGALS3BP, CDH1, NCAPD3, FRY, MPIG6B, HNRNPA1, RGSL1, CYP2B6, MUC16, NSMAF, TBL1XR1, ZNF780B,
GATA3, XYLT2, GUCY1A1, HBS1L, GSTM5, MYL6B, EGOT, PDZRN4, ZNF236, ADAMTSL3, RLN2, LARP4B, GYPE, SLC44A4, RNF43, FRZB, PIP, TSLIG3A, TBXT, PKP2, TRIP12, FBL, GFRA3, ERAP2, ATP5F1B,
MAPRE1, SLC6A12, NKG7, SECTM1, P2RX1, DGCR5, IFT54

Decreased expression (203):
ZNF550, ACRV1, ADAM5, DDIT4, TIMP4, PFKFB4, SEC14L4, NDFIP1, RNF24, MLXIPL, RALGDS, ODF1, SMCP, RUSF1, TFDP3, OR2W1, CLASRP, HERC2P3, MBTPS1, IQSEC2, EPX, FOXE3, SYT17, ADAM15, ARL4A,
ASIC4, STAG3, G6PD, ANKRD7, GRTP1, KAT8, CD1A, SH3BGRL3, DCPS, ERO1A, ZNF778, STXBP1, BCL6, MAPK8IP3, PAGE1, BET1L, KLHL36, CHKA, SAV1, UST, TAF7L, ZFP36, ETFB, FSTL4, STAB2,
TM4SF5, SOX5, FBXO4, PDE2A, CTSA, NDRG2, NRTN, HIF1A, TBC1D15, GSE1, TNFAIP1, RPL41, BAALC, SNX13, FAM13A, DOK2, ROPN1B, GLOD4, BCL2L11, MAP3K3, PAK4, NTRK2, CGGBP1, EPAS1, MAP1B,
PKD1, KLF9, MAN2B1, CATSPERZ, PRAF2, SCUBE3, PGAP6, RDH16, NAA11, DOCK1, MTSS1, TNFSF18, JUND, PARD6A, HPCAL1, PER1, GRB14, NXPH4, TCP10L3, OR1A1, MPC1, C1QL1, BRAF, SDC2, MAP3K10,
MARCHF6, SPSB3, GPR135, PLCB2, ATP4A, HTR5A, ZNF324, BHLHE40, IL3RA, VEGFA, SCARB2, CHFR, TRAF1, KAT6A, PRPS1L1, SLC5A2, CCL23, CR2, TMSB15A, ARVCF, PVR, GUSB, TBC1D22A, DUSP21, CTDSP2,
AUP1, CCR6, GFAP, ANAPC2, MAU2, DPY19L1, CD52, APOE, ABCC3, CEBPG, KCNN1, DMRT1, CRTAP, BCL3, FERMT2, G0S2, ARHGEF2, POM121L9P, ZNF768, SLC8A2, CHIC2, IL6ST, ETV1, ZNF331, CAV2,
BTG1, HOMER1, GANAB, BMX, MUSK, RAB5A, COL4A4, SPANXD, ZSWIM8, INHBE, P4HA1, USP36, CEBPB, SH3TC1, UBE2I, TRIB1, MIR600HG, GATAD1, NAV2, CTNS, VKORC1, TWF2, CLDN18, CLCNKB, NUPR1,
ACBD3, ITGA10, CDK16, GGCX, PLPP3, S100A3, SNAPC1, GPR162, RTL8A, LCAT, PPP2R1A, DOCK3, TCIRG1, MUC6, FPGS, NRN1, FUT9, ARSJ, MTMR12, DGKQ, LILRB5, ZNF749, BPI, ADAM12, DUOX2,
BUD31, OLIG2, TM4SF4
